CPC014 HEPG2 6H-stock1s-53863-10.0
Homo sapiens, Enrichr library LINCS L1000 Chem Pert

Set type: genes differentially expressed after treatment with a drug or compound
Resource: https://clue.io/

Up-regulated or higher (64):
KLHL26, PPP1R17, YIPF1, NPM1, INVS, CDC14B, CMAS, DTL, NOX5, CYP2R1, WWOX, CCND2, CAPZA2, CUL5, ARID4B, HAVCR1, ZNF329, CRK, PRKCI, COPZ1, MELK, KIAA0894, CALU, PPFIBP2, COCH,
INE1, PTK2B, TAOK2, AGPAT1, GUF1, KCNMA1, PRPH, ITCH, LOXL1, HOMER2, KAZN, ATP5MJ, CD40, TBC1D1, FN1, TNK2, PPP1R13L, KCNK5, ULK2, FMO5, SORBS3, DICER1, ACAA2, HNRNPA3, MAPRE3,
NR3C1, TCP10L, PRR14, C5, ERBB3, NOX4, PATJ, ENPP1, EDA, HSPG2, ABCB6, HUS1, JUN, RNF34

Down-regulated or lower (53):
- ARHGDIA (Rho GDP dissociation inhibitor alpha)
- CHL1 (cell adhesion molecule L1 like)
- HDAC6 (histone deacetylase 6)
- SLITRK2 (SLIT and NTRK like family member 2)
- CPSF7 (cleavage and polyadenylation specific factor 7)
- CARMIL1 (capping protein regulator and myosin 1 linker 1)
- GAR1 (GAR1 ribonucleoprotein)
- RECK (reversion inducing cysteine rich protein with kazal motifs)
- CA4 (carbonic anhydrase 4)
- ICAM3 (intercellular adhesion molecule 3)
- BAHD1 (bromo adjacent homology domain containing 1)
- MTCL1 (microtubule crosslinking factor 1)
- RNH1 (ribonuclease/angiogenin inhibitor 1)
- IARS2 (isoleucyl-tRNA synthetase 2, mitochondrial)
- TLE1 (TLE family member 1, transcriptional corepressor)
- NOP14-AS1 (NOP14 antisense RNA 1)
- APEH (acylaminoacyl-peptide hydrolase)
- SPR (sepiapterin reductase)
- BEX4 (brain expressed X-linked 4)
- IPO13 (importin 13)
- PIK3R4 (phosphoinositide-3-kinase regulatory subunit 4)
- CCP110 (centriolar coiled-coil protein 110)
- DDIT4 (DNA damage inducible transcript 4)
- DNTTIP2 (deoxynucleotidyltransferase terminal interacting protein 2)
- BPHL (biphenyl hydrolase like)
- DUSP4 (dual specificity phosphatase 4)
- GFAP (glial fibrillary acidic protein)
- HNRNPL (heterogeneous nuclear ribonucleoprotein L)
- CLUL1 (clusterin like 1)
- GINS2 (GINS complex subunit 2)
- ATG3 (autophagy related 3)
- BID (BH3 interacting domain death agonist)
- RNMT (RNA guanine-7 methyltransferase)
- EFCAB11 (EF-hand calcium binding domain 11)
- EDRF1 (erythroid differentiation regulatory factor 1)
- CACNB1 (calcium voltage-gated channel auxiliary subunit beta 1)
- STX1A (syntaxin 1A)
- SLC39A4 (solute carrier family 39 member 4)
- ILK (integrin linked kinase)
- DOC2B (double C2 domain beta)
- EVA1B (eva-1 homolog B)
- LINC01565 (long independently transcribed non-coding RNA 1565)
- GABRR2 (gamma-aminobutyric acid type A receptor subunit rho2)
- ADGRB3 (adhesion G protein-coupled receptor B3)
- UBE2J1 (ubiquitin conjugating enzyme E2 J1)
- CD55 (CD55 molecule (Cromer blood group))
- ATP6V1D (ATPase H+ transporting V1 subunit D)
- EIF2B3 (eukaryotic translation initiation factor 2B subunit gamma)
- EPAS1 (endothelial PAS domain protein 1)
- ASAP3 (ArfGAP with SH3 domain, ankyrin repeat and PH domain 3)
- CALR (calreticulin)
- CYP1A1 (cytochrome P450 family 1 subfamily A member 1)
- HLA-DMA (major histocompatibility complex, class II, DM alpha)
